CRCGN014_HEPG2_3H:B20
Homo sapiens, Harmonizome dataset Carcinogenome Chemical Perturbation Carcinogenicity Signatures

ethinyl estradiol 39.8 um perturbation at 3 h in HEPG2 (Carcinogenome)

Set type: small molecule perturbation
Association: gene-small molecule perturbation associations by differential expression of gene following small molecule perturbation
Measurement: gene expression by L1000 assay

Increased expression (17):
RRS1, INPP4B, DENND2D, ABCC5, TREM1, STIMATE, GPATCH8, SFTPB, KIF20A, USP6NL, CLPX, NOTCH1, H2BC12, ALAS1, WFS1, PRR15L, CXCL2

Decreased expression (22):
GOLT1B, CNDP2, TUBB6, CCNB2, DERA, TLR4, ARID5B, LDHD, YTHDF1, AZGP1, ZMIZ1, MAPK13, ZNF586, ST6GALNAC2, LSM5, SLC7A5, GTPBP8, GDF15, CSNK1E, EGF, NUSAP1, DNAJC15
